Gene list: DISP2
Species: Homo sapiens
Database: Harmonizome dataset CM4AI KOLF21J CRISPRi Gene Perturbation Atlas
Description: dispatched homolog 2 (Drosophila). The pattern of cellular proliferation and differentiation that leads to normal development of embryonic structures often depends upon the localized production of secreted protein signals. Cells surrounding the source of a particular signal respond in a graded manner according to the effective concentration of the signal, and this response produces the pattern of cell types constituting the mature structure. A segment-polarity gene known as dispatched has been identified in Drosophila and its protein product is required for normal Hedgehog (Hh) signaling. This gene is one of two human homologs of Drosophila dispatched. [provided by RefSeq, Jul 2008] (NCBI Entrez Gene Database, 85455)
Set type: gene perturbation
Association: gene-gene perturbation associations by differential expression of gene A following perturbation of gene B
Measurement: gene expression by RNA-seq

Increased expression (224):
POLR2J2, SLC6A2, CHRND, COLEC10, IGFL4, BSND, SLC16A11, FGL2, FOXA2, TNNI1, SLC6A7, LRRD1, LILRA4, EDAR, IRF8, CCDC17, TNFSF13B, OR2A1, SYCP2, GJA5, COX4I2, IL4I1, MILR1, HGD, RPL3L,
USP50, C2orf80, COL15A1, MISP, PTK6, B3GNT3, BMP3, PTGS1, OTUD6A, C11orf87, ARHGEF15, TM4SF20, ZBTB42, CDKN2B, UCP1, SIGLEC7, MSC, ASB17, GABRA4, PBOV1, PTGS2, FAM43B, COXFA4L2, GMCL2, MYORG,
NIBAN3, NFIX, HBG2, ALX1, ACTA2, MLN, PLCZ1, SMIM38, CABCOCO1, CATSPERZ, CATSPERT, FAM90A24, SPMIP9, SPATA31H1, THSD8, C17orf114, MUCL3, GARIN5B, FNDC11, OR6F1, SLC2A2, C6, C3, TACR2, EXOC3L1,
TBX3, RUNX3, ZNF575, CXCL16, OR8D4, STARD6, PLEK2, LRRC71, SLC2A9, C1QTNF9B, PROC, SRPK3, OR52E4, MAGIX, HTR3E, OSTN, DYNAP, IL31RA, FUT3, APOH, NPPA, NACA2, ACOX2, CNTF, RGS11,
UBQLNL, SERPINB10, CRYBB3, LRRC36, PHOSPHO1, ACKR1, TBC1D26, FZD1, ECM1, SLC25A31, TMEM132D, MYLK2, PSG3, GBA3, OLFML1, HMGCS2, CHIT1, CA5A, CHST5, TPPP3, NT5DC4, FXR2, TPTE2, VAV1, DLX2,
FSHR, EGR2, NIPAL4, P2RY13, IFITM5, LYL1, OR2F1, IL19, IDI2, PGR, FBXO40, NR5A1, MYO1G, IFITM10, LPA, ASCL3, ICAM4, GPD1, PODNL1, MNX1, NR2F2, EBI3, DDX53, GOLGA8K, GOLGA8N,
SERTM1, NMUR1, GSTT2, ATP1A4, TGM3, A1CF, ITPKA, FRMPD1, HPGDS, SPNS3, SLC17A3, NNMT, OTP, SCOC, PCDHB15, TFF3, CCNP, PLAC8L1, EEPD1, MRPL50, SNPH, DAB2, LRSAM1, PURB, COMMD10,
CHORDC1, NACA, CHODL, SLC9C1, SPMIP5, CDC42, PTK7, SCLY, CSE1L, CDC42EP1, TMEM126A, ADAM7, ZMYND19, ZNF507, AMD1, CSMD3, MTMR14, DIP2C, DUSP12, MELK, SPATA7, ATG7, ARHGAP12, DNTTIP1, EMB,
CASP8, ETHE1, TEDC1, LOC112694756, ZDHHC5, FAM156A, PRSS53, PKLR, NBPF1, RGL4, PCDHB13, PHYHIPL, CCNH, EFCAB10, SART3, PSMC5, DEGS2, ZMYM3, AREL1, COL6A2, OCIAD1, LOC730098, XPO7, LARP1

Decreased expression (123):
LBR, NKPD1, ZC3HAV1L, COL12A1, FAM240C, S1PR5, LMO1, C1QTNF2, CSPG4, GJD2, CTF1, TMEM179, FAM229A, ARHGDIB, PSD2, SYCP3, ADAD2, TRIM73, ZNF324B, PHEX, TMC3, HMGCLL1, HRH1, RNASEL, CYSRT1,
LHCGR, CFAP45, IGFBP7, TP63, PRRT1B, TRHR, EXD1, OR52P1, FBXL22, CLEC4A, FKBP6, SAXO4, SPATA45, MUC16, IFIT1B, MYO3B, RHCE, KIF1C-AS1, GET4, SMPD2, CD53, SMIM41, ELFN2, FBRS, C2CD4C,
SAAL1, EPSTI1, STUM, PSME1, AURKAIP1, KATNB1, ADI1, LRRC39, CPVL, TUT1, SIRT2, PROKR2, SLC2A14, MAP4K2, RELCH, SNRPA, PSMD10, ETS1, ARIH2, SLC4A10, JDP2, NEK5, SSTR2, ZBTB17, ZNF713,
SCAF11, PRRG1, CCDC63, IQCC, PDHX, PLCD3, SRP72, SCN8A, SLC24A4, MAP1LC3A, BCL9, AQP5, NAA80, RHBDL1, ARL11, IQUB, CD36, TP53INP2, ALOX12, ADAM28, DOCK5, RAD23B, RANBP3, STOM, ZNF485,
NDUFB5, NOL4, MOB1A, STK17B, ATP5PF, FAM32A, PPP1R26, TIMM44, LRRFIP2, LAP3, RMI1, LRIG1, RFX8, FAM53A, GABPA, PANK1, TRIM65, DCTN6, ABCG1, RANBP6, INCENP, CD164, ZNF521
